# Nucleotide Excision Repair Step 1A: Global Genome NER Recognition CHDI110

Organism: Homo sapiens
Source: Enrichr library HDSigDB Human 2021
Set type: gene signatures collected for Huntington's disease research
Resource: https://www.hdinhd.org/

Genes (32):
- COPS3 (COP9 signalosome subunit 3)
- CETN2 (centrin 2)
- COPS2 (COP9 signalosome subunit 2)
- RBX1 (ring-box 1)
- H2AC4 (H2A clustered histone 4)
- RAD23A (RAD23 nucleotide excision repair protein A)
- PARP1 (poly(ADP-ribose) polymerase 1)
- COPS4 (COP9 signalosome subunit 4)
- H2AC8 (H2A clustered histone 8)
- H2AC20 (H2A clustered histone 20)
- EP300 (EP300 lysine acetyltransferase)
- GPS1 (G protein pathway suppressor 1)
- SMARCA4 (SWI/SNF related BAF chromatin remodeling complex subunit ATPase 4)
- CREBBP (CREB binding lysine acetyltransferase)
- COPS7A (COP9 signalosome subunit 7A)
- DDB2 (damage specific DNA binding protein 2)
- XPC (XPC complex subunit, DNA damage recognition and repair factor)
- COPS7B (COP9 signalosome subunit 7B)
- COPS8 (COP9 signalosome subunit 8)
- CHD1L (chromodomain helicase DNA binding protein 1 like)
- H2AC7 (H2A clustered histone 7)
- CAND1 (cullin associated and neddylation dissociated 1)
- COPS6 (COP9 signalosome subunit 6)
- SUMO1 (small ubiquitin like modifier 1)
- TP53 (tumor protein p53)
- RAD23B (RAD23 nucleotide excision repair protein B)
- RNF111 (ring finger protein 111)
- NEDD8 (NEDD8 ubiquitin like modifier)
- DDB1 (damage specific DNA binding protein 1)
- CUL4A (cullin 4A)
- E2F1 (E2F transcription factor 1)
- COPS5 (COP9 signalosome subunit 5)
